Organism: Homo sapiens
Source: Enrichr library Proteomics Drug Atlas 2023
Set type: proteins whose abundance changes after treatment with a compound
Resource: https://www.nature.com/articles/s41587-022-01539-0

Up-regulated or higher (146):
SLC39A14, GTF2IRD1, NDUFB6, FKTN, TCTN2, BAIAP2, PITX1, ZNF808, ZNF239, FOXJ2, KCTD20, ZFP37, SLC39A3, ZNF532, CES3, TIMM22, KMT5A, SHC4, SLC25A21, GPATCH4, ZNF335, TTF2, GAS2L3, POLH, NR1D2,
LRR1, GSTM5, SLC38A2, PITX2, DMTN, STEAP2, ZNF888, CLASP1, CHRNA5, PDE7A, ANKRD36C, SGMS1, ANKRD10, WIZ, ZC3H3, TNNI3, TREX1, LPIN2, TUB, RGN, DOLK, EXPH5, MFAP3L, UBXN2B, PEX13,
RNF169, KIF11, LAGE3, ELK1, SLC6A9, ZEB1, IFIT1, CASKIN1, LIME1, MFAP3, SAYSD1, ATAD5, MTF1, FANCB, PRELID1, RNF4, TCOF1, BLM, CEBPZOS, FAAH, EMB, DOK1, ZNF276, PTP4A2, BTG3,
RGS12, CMC1, SF1, RETREG1, ARMCX5, ZC3H14, PHLDA3, ZNF22, HACE1, TMEM63A, SGK3, TPRKB, PIGX, ZNF251, TMEM135, POFUT3, SYTL4, CETN3, PPP2CA, ZNF174, ITGB8, IFRD1, FKBPL, FAR2, ETV3,
GPX8, TOP2A, ABTB2, LRFN1, MYNN, WDR90, HOXB9, ZNF146, NKAP, NUS1, ZNF536, DHDDS, ZKSCAN2, C2CD2L, ATG4A, KIAA0586, SPATA31D1, GPR161, ABHD2, KLF10, TATDN2, FBXW7, FITM2, ERCC6L2, ZNF672,
H3-3A, STX1A, ZNF354A, ZCCHC17, TYRO3, DTNA, NR4A1, C2CD3, ZNF175, VEZF1, SLC39A8, SUPT4H1, APOBEC3G, MCL1, FAIM, KIF2C, MPDZ, LARGE2, MYO15A, GATA6, PLEKHA4

Down-regulated or lower (146):
- AAMDC (adipogenesis associated Mth938 domain containing)
- PML (PML nuclear body scaffold)
- WWC2 (WW and C2 domain containing 2)
- ARSD (arylsulfatase D)
- ELL3 (elongation factor for RNA polymerase II 3)
- HLA-F (major histocompatibility complex, class I, F)
- TMC6 (transmembrane channel like 6)
- RNF145 (ring finger protein 145)
- SDHAF4 (succinate dehydrogenase complex assembly factor 4)
- TPM2 (tropomyosin 2)
- MIB2 (MIB E3 ubiquitin protein ligase 2)
- FXN (frataxin)
- UQCRH (ubiquinol-cytochrome c reductase hinge protein)
- LIPA (lipase A, lysosomal acid type)
- ZSCAN20 (zinc finger and SCAN domain containing 20)
- DGAT1 (diacylglycerol O-acyltransferase 1)
- ADIRF (adipogenesis regulatory factor)
- KLK6 (kallikrein related peptidase 6)
- NUP62 (nucleoporin 62)
- ZNF362 (zinc finger protein 362)
- FADS1 (fatty acid desaturase 1)
- STOML1 (stomatin like 1)
- PFDN4 (prefoldin subunit 4)
- PSAP (prosaposin)
- SLC2A13 (solute carrier family 2 member 13)
- TMEM259 (transmembrane protein 259)
- UBE2C (ubiquitin conjugating enzyme E2 C)
- COA5 (cytochrome c oxidase assembly factor 5)
- TIMM9 (translocase of inner mitochondrial membrane 9)
- SPC24 (SPC24 component of NDC80 kinetochore complex)
- PPCDC (phosphopantothenoylcysteine decarboxylase)
- MXRA7 (matrix remodeling associated 7)
- SP140L (SP140 like nuclear body protein)
- PET100 (PET100 cytochrome c oxidase chaperone)
- DOCK4 (dedicator of cytokinesis 4)
- DMTF1 (cyclin D binding myb like transcription factor 1)
- TSPAN3 (tetraspanin 3)
- LDHD (lactate dehydrogenase D)
- ITGAV (integrin subunit alpha V)
- NENF (neudesin neurotrophic factor)
- NOL3 (nucleolar protein 3)
- RAB8B (RAB8B, member RAS oncogene family)
- SFXN5 (sideroflexin 5)
- MR1 (major histocompatibility complex, class I-related)
- TMOD1 (tropomodulin 1)
- FTL (ferritin light chain)
- ABLIM3 (actin binding LIM protein family member 3)
- ATP5PF (ATP synthase peripheral stalk subunit F6)
- CEP44 (centrosomal protein 44)
- FDFT1 (farnesyl-diphosphate farnesyltransferase 1)
- ALDH1A1 (aldehyde dehydrogenase 1 family member A1)
- PPTC7 (protein phosphatase targeting COQ7)
- ZNF799 (zinc finger protein 799)
- SCD (stearoyl-CoA desaturase)
- RFXANK (regulatory factor X associated ankyrin containing protein)
- ZDHHC8 (zDHHC palmitoyltransferase 8)
- HSPA8 (heat shock protein family A (Hsp70) member 8)
- POMT1 (protein O-mannosyltransferase 1)
- ENTR1 (endosome associated trafficking regulator 1)
- MYH3 (myosin heavy chain 3)
- POLR2M (RNA polymerase II subunit M)
- SAXO6 (stabilizer of axonemal microtubules 6)
- FAM219B (family with sequence similarity 219 member B)
- WHR1 (winged helix repair factor 1)
- HMGCS1 (3-hydroxy-3-methylglutaryl-CoA synthase 1)
- ZNF12 (zinc finger protein 12)
- BLOC1S2 (biogenesis of lysosomal organelles complex 1 subunit 2)
- RNF126 (ring finger protein 126)
- CYP4V2 (cytochrome P450 family 4 subfamily V member 2)
- LGALS3 (galectin 3)
- SET (SET nuclear proto-oncogene)
- SKP1 (S-phase kinase associated protein 1)
- CLTA (clathrin light chain A)
- S100A14 (S100 calcium binding protein A14)
- SF3B5 (splicing factor 3b subunit 5)
- MSH5 (mutS homolog 5)
- RBPJL (recombination signal binding protein for immunoglobulin kappa J region like)
- RPLP1 (ribosomal protein lateral stalk subunit P1)
- MED10 (mediator complex subunit 10)
- ZNF524 (zinc finger protein 524)
- MRFAP1 (Morf4 family associated protein 1)
- FAM171B (family with sequence similarity 171 member B)
- TIMM8A (translocase of inner mitochondrial membrane 8A)
- CUX2 (cut like homeobox 2)
- ANKS6 (ankyrin repeat and sterile alpha motif domain containing 6)
- MSMO1 (methylsterol monooxygenase 1)
- SNX16 (sorting nexin 16)
- YAE1 (YAE1 maturation factor of ABCE1)
- TPST1 (tyrosylprotein sulfotransferase 1)
- TPM4 (tropomyosin 4)
- TEN1 (TEN1 subunit of CST complex)
- CCDC150 (coiled-coil domain containing 150)
- ATP1B1 (ATPase Na+/K+ transporting subunit beta 1)
- ATP6V1F (ATPase H+ transporting V1 subunit F)
- EIF4EBP2 (eukaryotic translation initiation factor 4E binding protein 2)
- PHF1 (PHD finger protein 1)
- TOMM5 (translocase of outer mitochondrial membrane 5)
- TNFRSF12A (TNF receptor superfamily member 12A)
- PEX12 (peroxisomal biogenesis factor 12)
- ANO8 (anoctamin 8)
- SLC3A2 (solute carrier family 3 member 2)
- BRK1 (BRICK1 subunit of SCAR/WAVE actin nucleating complex)
- RASSF3 (Ras association domain family member 3)
- XRCC5 (X-ray repair cross complementing 5)
- GLRX (glutaredoxin)
- MCRIP2 (MAPK regulated corepressor interacting protein 2)
- SYNPO (synaptopodin)
- NUCB1 (nucleobindin 1)
- PHETA1 (PH domain containing endocytic trafficking adaptor 1)
- FHIT (fragile histidine triad diadenosine triphosphatase)
- JPT1 (Jupiter microtubule associated homolog 1)
- TAF10 (TATA-box binding protein associated factor 10)
- S100A6 (S100 calcium binding protein A6)
- UBE2L6 (ubiquitin conjugating enzyme E2 L6)
- TAF1L (TATA-box binding protein associated factor 1 like)
- TLCD4 (TLC domain containing 4)
- POC1B (POC1 centriolar protein B)
- GON7 (GON7 subunit of KEOPS complex)
- ABCA3 (ATP binding cassette subfamily A member 3)
- TMSB10 (thymosin beta 10)
- APOL2 (apolipoprotein L2)
- DNAH14 (dynein axonemal heavy chain 14)
- IDI1 (isopentenyl-diphosphate delta isomerase 1)
- SLC37A1 (solute carrier family 37 member 1)
- MBP (myelin basic protein)
- ADGRE2 (adhesion G protein-coupled receptor E2)
- B3GAT3 (beta-1,3-glucuronyltransferase 3)
- CHRD (chordin)
- PRKX (protein kinase cAMP-dependent X-linked catalytic subunit)
- APLP1 (amyloid beta precursor like protein 1)
- ARHGEF35 (Rho guanine nucleotide exchange factor 35)
- YDJC (YdjC chitooligosaccharide deacetylase homolog)
- ANK2 (ankyrin 2)
- TMEM165 (transmembrane protein 165)
- DPY30 (dpy-30 histone methyltransferase complex regulatory subunit)
- PCSK9 (proprotein convertase subtilisin/kexin type 9)
- TIMM10 (translocase of inner mitochondrial membrane 10)
- PFDN6 (prefoldin subunit 6)
- PLIN2 (perilipin 2)
- PCBD2 (pterin-4 alpha-carbinolamine dehydratase 2)
- UNKL (unk like zinc finger)
- APBB1 (amyloid beta precursor protein binding family B member 1)
- CCDC167 (coiled-coil domain containing 167)
- GATC (glutamyl-tRNA amidotransferase subunit C)
- PRMT6 (protein arginine methyltransferase 6)
- MYO3A (myosin IIIA)

Gene set: Ro 28-1675
